Set: BRD-K46015322
Species: Homo sapiens
Database: Harmonizome dataset LINCS L1000 CMAP Chemical Perturbation Consensus Signatures
Set type: small molecule perturbation
Association: gene-small molecule associations by differential expression of gene following small molecule perturbation
Measurement: gene expression by L1000 assay

Increased expression (173):
TESMIN, ARHGAP1, CCN3, CFAP70, NOX1, SEC61A2, PAAF1, VAV3, ADAMTSL3, PLEK, MAN2B2, PLEKHF2, POLA1, CD53, VWA8, VPS33A, FCHSD2, PRDX4, CCL11, KAT7, ZFP64, CARD8, MSRB2, C3, OR52A1,
LAMA3, KLHL9, GLE1, CCDC7, PAX8, PJA1, ANO10, SLAMF8, MRPL44, QDPR, CACNA1D, MEFV, HOXB2, RPL7, CXCL10, BDH1, CDH6, ZEB2, RARRES2, ALG8, MFF, CDC16, ASXL2, PZP, PLPBP,
RNF139, HDAC6, ZNF552, IRAG2, FBN1, MAPRE1, DBR1, WDR41, ZNF528, OR7A5, DMAC2, EBAG9, CCNG1, HTR1E, CYBB, ZNF175, VRK2, P2RY14, CYTIP, AMOT, SERPINB1, SAE1, CD48, MAP2K5, DTX4,
PLCB4, CREB3L1, BTK, QRICH1, TRH, C3AR1, RPL24, CLDN10, CILP, LILRA4, TSC1, PTGS1, CYBA, WASHC5, MAPK13, HLA-DRB1, CPA3, NR3C2, TSPAN12, CEL, RPS8, AOX1, PSMA1, TCTN2, PSG7,
TRMT112, CFLAR, CRYZL1, METTL18, ZNF16, RCHY1, SMARCAL1, RPS6, COIL, MTHFD1, FERMT1, CD86, SLAMF7, FCAR, MALT1, RWDD3, SH3PXD2A, PUDP, SEPTIN11, HLA-DRA, PDE4DIP, NUP133, ARHGAP15, IFIH1, TBXA2R,
DMD, NIPAL2, PRY, EGFL6, STAU2, PDZD8, HBS1L, CMAHP, PCSK2, PIGC, DERL1, MAN1A1, FHOD3, OR7C1, LILRB4, LY6G6D, CDK14, PIBF1, EFEMP1, PIK3CG, ATG7, KIF5A, PTER, IL7, PBX3,
CHST4, IGBP1, BPIFA1, ME3, PPP3CA, P2RX1, TRAPPC6A, PGM1, RNLS, PTTG3P, WFDC1, ERLIN2, SMG8, GAB2, KIFAP3, ALS2CL, DYNC1I2, TGIF1, PIP4K2A, NT5C3A, COPS2, DNAJC13, LOC100130331

Decreased expression (276):
PEPD, CUX2, NRN1, IRX4, ROPN1B, MAPK8IP3, CENPBD2P, SMOX, KRT85, GAS2L1, PPP2R5B, CABIN1, KIRREL1, TENM1, EFNB3, SOAT2, MGRN1, GPD1, LPAR2, CNMD, CACNG4, MAP3K3, AHDC1, UPP1, ZIC1,
PXDC1, GSTT1, ANPEP, KRT81, KDM6B, PNPLA3, FABP7, KCNE1, LCAT, ZNF3, OPRD1, MC3R, TLE2, TRAF4, TUFM, CTAGE11P, PAX7, AMD1, ADCY1, LMNA, LTB4R, SPHK1, NOL3, SH2B1, GRTP1,
RHBDD3, HIP1R, COL9A1, CSNK1G2, CIDEC, MTTP, PCDHGC3, EN1, EIF4A1, PER2, ELOVL6, EGR1, VASH2, LYPLA2, CSNK1E, RNF24, VPS37B, MEPE, GTPBP1, PRKAR1B, PACSIN2, TWNK, OGDH, RNF216, RGS6,
BMERB1, FHOD1, H4C7, IL17RC, IFNW1, TLX3, PCDH9, DUSP21, DUS2, RLBP1, GABRA2, HYAL2, PMM2, EFHD2, FAM50A, ABCC2, MMP20, GALR2, NPPC, R3HDM4, LGALS3, LRP1B, INTS15, MINK1, CNTN1,
HOMER3, ARIH2, FOXB1, NOC4L, PHLDA2, PCDHGA3, ETV5, RAD54L2, EPHB1, GFOD2, SGTA, GRID2, ARFGAP3, CLCN7, GSTZ1, PEX26, GPR173, THBS3, IL17B, SGSM3, ABHD17A, TNFRSF4, RNF40, OSBPL2, STC1,
GRAMD1B, TNK2, IGF2BP2, SLC25A10, PRMT8, C1QL1, CAMTA2, DBNDD1, IGF2BP3, PPP1R1A, TNFRSF25, FAM131A, PLEKHH3, FGF14, TUBAL3, MCHR1, SUN1, SLC25A22, PDE9A, COBL, CHMP1A, SPI1, CENPT, HGS, TNFRSF12A,
BEGAIN, RRP7A, ZDHHC14, CRY1, SCAMP4, ZNF711, TRABD, OMP, KCTD13, NLGN3, PRR36, TMX4, PODXL2, TM4SF20, OR3A1, TCF7L1, EFS, CD2BP2, CDON, TIMP4, RFNG, AP5Z1, EGR2, PITPNA, RRP1B,
DLX4, SLC1A6, TTC19, ZNF324, EIF3B, MCAT, KATNB1, TFAP2B, DMP1, IER2, DPEP2, TUBB2B, KRT35, CALML5, BAIAP2, TWF2, PRKN, TBC1D8, DISC1, GAS2, SULT1A2, MPST, SCRT1, RTCB, ARHGAP4,
ISG20L2, SYCP2, TRPM8, RAMP2, CD3E, PITPNM3, RUNX3, CDH4, LRRC3, F12, G6PD, SLC9A2, WNT1, AFAP1, INPP5K, CACNA1G, DEXI, PSME4, SLC15A1, NFE2, WLS, SLC6A20, SSBP2, SI, CDH10,
COL6A2, DGCR8, SLC20A1, ETV4, CDA, FZD9, AANAT, TRIM9, OPLAH, SIN3B, FKBP14, NBEAL2, COL18A1, LMBR1L, MAZ, SNTG2, GTPBP2, PLXNB2, PDLIM2, INTS1, RHOT2, C1orf216, SHANK1, PPY2P, ACTR3B,
SH3TC1, GPC5, NEUROD1, CCND3, HTR1D, SLC38A7, PANK2, OR7A17, OSBP2, DOT1L, NKX3-2, SULT1A1, HPCAL1, PRSS50, ITGA10, ARL4A, LPCAT1, TNPO1, CSPG4, PDPK1, KLHDC4, PES1, LIF, MOGS, FJX1,
PGAP6
